6hr tetracycline
Rattus norvegicus, Enrichr library TG GATES 2020

Set type: genes differentially expressed in rat or human cells and tissues after a compound
Resource: https://toxico.nibiohn.go.jp/english/

Genes (60):
- Acsl5 (acyl-CoA synthetase long-chain family member 5)
- Aldh1b1 (aldehyde dehydrogenase 1 family, member B1)
- Ccna2 (cyclin A2)
- Ccnb1 (cyclin B1)
- Ccnb2 (cyclin B2)
- Cfd (complement factor D)
- Cirbp (cold inducible RNA binding protein)
- Ddhd1 (DDHD domain containing 1)
- Dio1 (iodothyronine deiodinase 1)
- Eeig2 (EEIG family member 2)
- Ethe1 (ETHE1, persulfide dioxygenase)
- Fam13a (family with sequence similarity 13, member A)
- Fgl2 (fibrinogen-like 2)
- Fmo5 (flavin containing dimethylaniline monoxygenase 5)
- Fndc4 (fibronectin type III domain containing 4)
- Frmd4b (FERM domain containing 4B)
- Gpm6a (glycoprotein m6a)
- Gsta3 (glutathione S-transferase alpha 3)
- Hamp (hepcidin antimicrobial peptide)
- Hsp90ab1-ps23 (heat shock protein 90 alpha family class B member 1, pseudogene 23)
- Hycc2 (hyccin PI4KA lipid kinase complex subunit 2)
- Ifrd1 (interferon-related developmental regulator 1)
- Inhbe (inhibin subunit beta E)
- Insig2 (insulin induced gene 2)
- Irs3 (insulin receptor substrate 3)
- LOC134484068 (testis-specific gene A8 protein-like)
- LOC501038
- Mcpt1 (mast cell protease 1)
- Mef2a (myocyte enhancer factor 2a)
- Nip7 (nucleolar pre-rRNA processing protein NIP7)
- Nnmt (nicotinamide N-methyltransferase)
- Nolc1 (nucleolar and coiled-body phosphoprotein 1)
- Nop58 (NOP58 ribonucleoprotein)
- Nox4 (NADPH oxidase 4)
- Numb (NUMB, endocytic adaptor protein)
- Obp3 (alpha-2u globulin PGCL4)
- Pabpn1 (poly(A) binding protein, nuclear 1)
- Pak1ip1 (PAK1 interacting protein 1)
- Prlr (prolactin receptor)
- Rbm39 (RNA binding motif protein 39)
- Sh2d4a (SH2 domain containing 4A)
- Sh3tc1 (SH3 domain and tetratricopeptide repeats 1)
- Slc22a30 (solute carrier family 22 member 30)
- Slc35c2 (solute carrier family 35 member C2)
- Smn1 (survival of motor neuron 1, telomeric)
- Ssr3 (signal sequence receptor subunit 3)
- Steap3 (STEAP3 metalloreductase)
- Sult2a6 (sulfotransferase family 2A, dehydroepiandrosterone (DHEA)-preferring, member 6)
- Tbc1d14 (TBC1 domain family, member 14)
- Tbc1d31 (TBC1 domain family, member 31)
- Thoc5 (THO complex subunit 5)
- Timm9 (translocase of inner mitochondrial membrane 9)
- Tmcc3 (transmembrane and coiled-coil domain family 3)
- Tmem252 (transmembrane protein 252)
- Tnrc6a (trinucleotide repeat containing adaptor 6A)
- Utp3 (UTP3, small subunit processome component)
- Xpnpep2 (X-prolyl aminopeptidase 2)
- Zdhhc23 (zDHHC palmitoyltransferase 23)
- Zfp189 (zinc finger protein 189)
- Zfp612 (zinc finger protein 612)
